Set: CRCGN017_MCF10A.WT.HP_24H:H21
Species: Homo sapiens
Database: Harmonizome dataset Carcinogenome Chemical Perturbation Carcinogenicity Signatures
Description: 1,3-propane sultone 11.14 um perturbation at 24 h in MCF10A.WT.HP (Carcinogenome)
Set type: small molecule perturbation
Association: gene-small molecule perturbation associations by differential expression of gene following small molecule perturbation
Measurement: gene expression by L1000 assay

Increased expression (16):
SPAG4, CHEK1, PPARG, ID2, EPN2, TIAM1, VAV3, IGHMBP2, TJP2, GARRE1, PLS1, RBM7, RFX5, PSMD3, EIF1AY, CCL22

Decreased expression (20):
VDAC1, DNAJA3, RBM34, THAP11, ACAA1, SMC1A, BPHL, HS2ST1, CUBN, ARHGEF18, SIRT7, RTCA, XPNPEP2, GDF15, TUBA4A, AMIGO2, ZRSR2, VIPR1, RPF1, KIZ
